Organism: Homo sapiens
Source: Enrichr library LINCS L1000 Chem Pert
Set type: genes differentially expressed after treatment with a drug or compound
Resource: https://clue.io/

Up-regulated or higher (86):
AAK1 AASS ACO2 ANK1 ANKRD10 ANXA2P1 ANXA2P2 APOC1 ARHGAP33 ARHGAP35 BRD3OS CALU CBL CCL25 CD84 CDHR1 CEBPZ CPNE3 CYP4B1 DAP DBH DICER1 ELAC2 EN1 EP300
EPS15 ERLIN1 FASTKD5 FOXC2 FOXM1 G6PC2 GJB3 GPC1 GRIK1 HMOX1 HNF4A HNF4G HS2ST1 HSP90B1 HSPA1L HSPH1 IFNGR1 IGLV6-57 IL16 IPO7 KANSL1L KCNK5 LDHC LSM14A MAPKAPK5-AS1
MELK MNAT1 MPC2 MYO10 NOX4 NR0B1 NR0B2 NR2E3 NREP NUDT7 OSGIN1 PHGDH PPFIBP2 PRCP PTK2B PTMA PTPRC PVR RER1 RPL28 SLC27A3 SNHG20 TAF4 TANC2 TBPL1
TCP10L3 TFPI TGM1 TGM2 TLR5 WASHC3 ZNF586 ZWILCH ZWINT ZXDB ZXDC

Down-regulated or lower (63):
CUL4B, BEND5, DUSP1, PWP1, MVB12B, CHRNB1, ABL1, GATA3, BLOC1S1, BAHD1, SFRP1, CTSE, CACNB2, DAG1, HCN2, FAM149B1, CACYBP, CA5BP1, GTSE1, ATP9A, RPP38, FGFR2, STAT5B, DHRS2, DCPS,
CPS1-IT1, CEP57, ARHGAP11A, FBXO38, SHB, MARCKS, ECEL1, CCDC181, NAXD, TACC2, XPO7, CD52, CDK7, ASAP3, ACAT1, AHR, ZNF821, CTNNA1, LPGAT1, DLGAP1, CAPRIN2, EGFR, ASB1, CFAP68, EID1,
CDK10, CALM1, AAGAB, RB1, DNMT1, CNTLN, H2AC16, DAXX, BUB1, CERS4, PPIG, APC2, CD33

Set: CPC006 H1299 6H-manumycin a-9.07999992371
